Organism: Homo sapiens
Source: Harmonizome dataset NIBR DRUG-seq U2OS MoA Box Gene Expression Profiles
Set type: drug perturbation
Association: gene-drug perturbation associations by differential expression of gene following drug perturbation
Measurement: gene expression by RNA-seq

Increased expression (111):
- RPL28 (ribosomal protein L28)
- TIMM8B (translocase of inner mitochondrial membrane 8 homolog B)
- UBC (ubiquitin C)
- TUBB4B (tubulin beta 4B class IVb)
- POLR2L (RNA polymerase II, I and III subunit L)
- EIF3H (eukaryotic translation initiation factor 3 subunit H)
- MT2A (metallothionein 2A)
- RPL31 (ribosomal protein L31)
- GNAS (GNAS complex locus)
- RNASEH2C (ribonuclease H2 subunit C)
- NME1-NME2 (NME1-NME2 readthrough)
- LAGE3 (L antigen family member 3)
- VIM (vimentin)
- NAA38 (N-alpha-acetyltransferase 38, NatC auxiliary subunit)
- MEA1 (male-enhanced antigen 1)
- RRM2 (ribonucleotide reductase regulatory subunit M2)
- CDC20 (cell division cycle 20)
- LOC112694756 (uncharaterized LOC112694756)
- MRPL37 (mitochondrial ribosomal protein L37)
- DHRS2 (dehydrogenase/reductase 2)
- PSMB3 (proteasome 20S subunit beta 3)
- S100A2 (S100 calcium binding protein A2)
- TMEM147 (transmembrane protein 147)
- PSMA7 (proteasome 20S subunit alpha 7)
- NDUFA11 (NADH:ubiquinone oxidoreductase subunit A11)
- DCXR (dicarbonyl and L-xylulose reductase)
- MT1E (metallothionein 1E)
- SRP14 (signal recognition particle 14)
- MYL12B (myosin light chain 12B)
- PAQR4 (progestin and adipoQ receptor family member 4)
- GPX4 (glutathione peroxidase 4)
- HMGA1 (high mobility group AT-hook 1)
- TIMP1 (TIMP metallopeptidase inhibitor 1)
- ROMO1 (reactive oxygen species modulator 1)
- IFITM3 (interferon induced transmembrane protein 3)
- FAU (FAU ubiquitin like and ribosomal protein S30 fusion)
- DHX40 (DEAH-box helicase 40)
- FBXW5 (F-box and WD repeat domain containing 5)
- M6PR (mannose-6-phosphate receptor, cation dependent)
- SNRPD2 (small nuclear ribonucleoprotein D2 polypeptide)
- COX6A1 (cytochrome c oxidase subunit 6A1)
- NT5DC2 (5'-nucleotidase domain containing 2)
- NDUFB10 (NADH:ubiquinone oxidoreductase subunit B10)
- NDUFS7 (NADH:ubiquinone oxidoreductase core subunit S7)
- RPS18 (ribosomal protein S18)
- LGALS1 (galectin 1)
- RPLP2 (ribosomal protein lateral stalk subunit P2)
- MFSD2B (MFSD2 lysolipid transporter B, sphingolipid)
- MCL1 (MCL1 apoptosis regulator, BCL2 family member)
- UQCC2 (ubiquinol-cytochrome c reductase complex assembly factor 2)
- MCM4 (minichromosome maintenance complex component 4)
- TUBB2A (tubulin beta 2A class IIa)
- SURF1 (SURF1 cytochrome c oxidase assembly factor)
- RPL15 (ribosomal protein L15)
- YWHAB (tyrosine 3-monooxygenase/tryptophan 5-monooxygenase activation protein beta)
- SF3B6 (splicing factor 3b subunit 6)
- C19orf81 (chromosome 19 open reading frame 81)
- RPL37A (ribosomal protein L37a)
- RPS15 (ribosomal protein S15)
- RACK1 (receptor for activated C kinase 1)
- DCTN3 (dynactin subunit 3)
- UCK2 (uridine-cytidine kinase 2)
- LRRC37A2 (leucine rich repeat containing 37 member A2)
- CEBPG (CCAAT enhancer binding protein gamma)
- SLC25A21 (solute carrier family 25 member 21)
- CCNI (cyclin I)
- PGP (phosphoglycolate phosphatase)
- PFDN2 (prefoldin subunit 2)
- FKBP2 (FKBP prolyl isomerase 2)
- SNRNP25 (small nuclear ribonucleoprotein U11/U12 subunit 25)
- MT1X (metallothionein 1X)
- MFGE8 (milk fat globule EGF and factor V/VIII domain containing)
- UBB (ubiquitin B)
- RPS2 (ribosomal protein S2)
- CORO7-PAM16 (CORO7-PAM16 readthrough)
- SLC25A6 (solute carrier family 25 member 6)
- NDUFB11 (NADH:ubiquinone oxidoreductase subunit B11)
- CCNB1 (cyclin B1)
- CTU2 (cytosolic thiouridylase subunit 2)
- ACSBG1 (acyl-CoA synthetase bubblegum family member 1)
- GADD45GIP1 (GADD45G interacting protein 1)
- BOLA2B (bolA family member 2B)
- PKMYT1 (protein kinase, membrane associated tyrosine/threonine 1)
- AURKAIP1 (aurora kinase A interacting protein 1)
- RPL11 (ribosomal protein L11)
- COX8A (cytochrome c oxidase subunit 8A)
- RPS5 (ribosomal protein S5)
- EXOSC4 (exosome component 4)
- ERGIC3 (ERGIC and golgi 3)
- COXFA4 (cytochrome c oxidase associated subunit FA4)
- FTL (ferritin light chain)
- MMP3 (matrix metallopeptidase 3)
- C12orf57 (chromosome 12 open reading frame 57)
- CCDC85B (coiled-coil domain containing 85B)
- DPM3 (dolichyl-phosphate mannosyltransferase subunit 3, regulatory)
- DNAH3 (dynein axonemal heavy chain 3)
- TMBIM6 (transmembrane BAX inhibitor motif containing 6)
- TUBB2B (tubulin beta 2B class IIb)
- CALM1 (calmodulin 1)
- CENPN (centromere protein N)
- SHANK3 (SH3 and multiple ankyrin repeat domains 3)
- DHPS (deoxyhypusine synthase)
- DEF8 (differentially expressed in FDCP 8 homolog)
- DGCR6L (DiGeorge syndrome critical region gene 6 like)
- ECI1 (enoyl-CoA delta isomerase 1)
- PSMC3 (proteasome 26S subunit, ATPase 3)
- IDH3A (isocitrate dehydrogenase (NAD(+)) 3 catalytic subunit alpha)
- TRMT112 (tRNA methyltransferase activator subunit 11-2)
- ATP6V0B (ATPase H+ transporting V0 subunit b)
- ADRM1 (ADRM1 26S proteasome ubiquitin receptor)
- NDUFS8 (NADH:ubiquinone oxidoreductase core subunit S8)

Decreased expression (181):
CALB2, EDN2, TPM1, CRYAB, TRIP6, TNNI3, POTEF, SERPINH1, PDLIM1, PDLIM2, SPARC, MXRA8, MMP2, KRT81, CAV1, CAPN2, KRT75, C5orf46, ACTG1, TMSB4X, DYSF, COL1A1, KCNN4, TAGLN, PDXK,
MYL2, CTSC, S100A4, CXCL14, AP1M2, SLC7A8, WNT5B, QPRT, HSPB1, OLFML3, AK5, COL16A1, SYTL3, GPRC5A, FOXS1, ITGB5, MOB3B, HAPLN1, SYTL1, POMZP3, F2R, SSC4D, SCD, BIRC7, PLPP4,
ID3, RBP1, SUN3, TRIM16, FDXR, PRR5L, MICAL2, MN1, SARDH, TNS3, SDC1, MOB4, UNC13D, TUBA4A, TGM2, FGF21, CCDC80, DKK3, RHOC, ASS1, FZD2, APPBP2, CTSL, MINDY4, MTCH1,
TSPO, ACTN1, NES, IGFBP5, KRT14, WDR1, SEMA3B, C1QTNF12, LMCD1, PIGS, LOXL1, PCBP1, SETD7, KLK6, SLC2A1, LAMB3, EIF6, VPS28, PHLDA1, CCNJL, TMEM37, HRCT1, FRMD5, CSDC2, CRABP2,
ADGRG1, GABARAP, CA12, BCL2L11, NSD1, TADA3, ALPP, COL4A2, GLS2, WNT11, WNT10A, RIN1, KCNMA1, MISP, LIMCH1, C6orf15, GSN, SHC1, MYL9, PLAT, GSTM4, FOXD1, TPD52L1, COG5, LMBR1,
PCSK7, MED10, KCTD14, AKIP1, DEPP1, FOLR2, CREB3L1, HNRNPD, PLCD3, FIBCD1, L1CAM, MFAP2, STRA6, PLPP2, GIPC1, BPTF, RHOBTB3, TRAF3IP2, RARRES2, CDA, PPP1R13L, PLAC8, PCOLCE, NME7, PLAC9,
TNNT1, EFNA1, C1orf198, FOXO6, ABLIM1, HMOX1, HDAC5, CKAP5, EDN1, RTL8B, CNPY3, THY1, RNF5, SLC25A43, GPT2, WNT6, CNN3, CCDC9B, AMPD2, CHD3, DDB1, GNPDA1, GPC4, EPHB6, MRAS,
UBAP2, SUGCT, CLIC1, TNNT2, SLC1A5, SHKBP1

Set: BB-10-PR06_10uM
Dose=10uM, (4r)-4-Methyl-6-[1-Methyl-3-(1-Methyl-1h-Pyrazol-4-Yl)-1h-Indazol-5-Yl]-1,3,4,5-Tetrahydro-2h-1,5-Benzodiazepin-2-One, dual CBP/EP300 inhibitor targeting CREBBP, EP300 (Novartis, 121271792)
Link: https://pubchem.ncbi.nlm.nih.gov/compound/121271792
